cyclothiazide
Homo sapiens, Harmonizome dataset LINCS L1000 CMAP Chemical Perturbation Consensus Signatures

Set type: small molecule perturbation
Association: gene-small molecule associations by differential expression of gene following small molecule perturbation
Measurement: gene expression by L1000 assay

Increased expression (206):
DHRS2 TPM1 TMEM50A GLT8D1 SH3YL1 SEPTIN10 AP3S1 SNX4 CPNE3 SCG5 MTRR TEAD1 TMEM165 SKP2 NCKAP1 LAPTM4A UBR7 HSD11B1 MAP3K13 ITM2B ENOPH1 TOP2A PSMC3IP TSNAX NUP54
KAZN C2CD5 PHF20 ATF2 BBS10 MAP3K7 ADGRB3 TBPL1 HNF4A MYL12B AFP SPAG16 SHQ1 SS18L1 CENPU PTP4A2 SLC35A3 SPCS3 UPK3A OSBPL8 MPHOSPH10 UGT2A3 PDPK1 TAGLN PHTF2
KCTD12 ACYP1 ORC4 TBCCD1 SNTG2 CDADC1 TRAIP FAM131A ADAM2 ZW10 PMS1 CTSL NDUFA5 SUB1 VCAM1 MXRA7 CCDC15 CYP2W1 PIK3C2A TEX13A MYL9 CCNC SLC25A46 GATA6 ABHD17A
NUP42 RAB11A RECQL GPR32 ZNF706 RHBG CD46 TRAPPC3 DNAJB14 HMGB2 ATP1A3 VAPA NACA4P DDAH1 MAPK8IP2 H2AZ1 HPF1 EPB41L2 MAFK RLIG1 ARFGEF2 COLQ ONECUT2 EMP2 NEK7
ACE2 PITX2 TBC1D31 SV2C ERGIC2 STXBP3 RPH3A SSBP2 RAB33B LACTB2 CDKN1B G0S2 GLS TAF4 EFNB1 ABCA2 MELK ETNK2 NHLRC2 TMEM184C PLIN4 DNTT SAMD4A BBX BMI1
DYNC2LI1 SLC25A32 SGCE CBR4 MAG H1-10 LHPP USP33 ADGRB2 ACTL6A RDH14 MYBL1 ZMIZ1 GPN3 RHOB MINDY3 VSIG10 TRMT61B ENOX1 TRAPPC4 CRYGC CDH2 PNMA2 MADCAM1 FBXO3
WNT5A RNF11 RBFOX1 RMI1 IFT20 TRIM37 PARG INSIG2 ASAH1 HAPLN1 TRA2B RTN1 SPINK1 RGS7 POU3F2 UBE2K COX11 AFDN-DT GPR20 ACTR3 NAT8B RRM2 CDR2 ITGB1 PDLIM3
ZC2HC1A RAB31 RAP2A MYOD1 CBX3 TTI1 DNAJC1 RAB29 ZBED8 AIRIM NPAT L2HGDH C1orf54 BNIP3L TNNI2 BUB3 GRM3 CES1P1 WASL HAAO TMEM106B TUBB4A FNTA ISL1 SULT4A1
RAB40B DES IFT25 TMEM14A DDIT3 SEPTIN2

Decreased expression (273):
AARS1 PIAS3 PRRC2B DPP3 IQGAP1 MDC1 ABCF1 CASC3 GMEB1 HUWE1 TRAF3 ABCF2 TIMELESS CYP26A1 ADAM28 PGM1 ECPAS MYO5A ERCC1 CERS2 BECN1 TRIP12 PCNX1 ASH1L RNPEP
DHX8 SHMT2 SCAF8 RRP1B POLDIP3 TATDN2 PEX19 ZNF208 PRPF8 CHD1L DHRS9 RRP8 SF3A1 ZC3HAV1 PGD ZNF532 HSPA4 HCFC1 SRSF4 FOXJ2 AP2B1 GCN1 COG4 PBX2P1 CS
RPL13 FKBP4 SLC7A1 GJB5 POMZP3 DHX9 ERMP1 SSRP1 DUSP14 NUP188 NXF2 PRCP FYCO1 STT3A MYCBP2 PHF10 LRP8 PLD1 SLC36A1 IL4R CAMSAP1 PLCG2 FMO2 UBAP2L NCOR1
UBFD1 GRB14 FUZ TTC4 FKBP10 VPS13D TET3 PSME3 KMT2A RBMX PRSS23 BRD7 APOL6 NFKB1 CASK SFPQ EIF4B ZNF609 ZNF592 AVEN CELF1 PPRC1 CBL RELA ZNF132
RBM5 CFAP298 ZNF274 ASXL2 ST7 SART1 DHX38 KMT2B ILF2 CPA3 MFNG SETDB1 USP24 KDM3B KLHL12 HLA-B NSD1 PRKDC HNRNPC PRSS16 CARS1 TMEM156 VWF TNC PTPN7
PSMD11 THOC6 KALRN RASGRP3 HLA-DOB ATP8B4 ENTREP1 YLPM1 RAB3D NUP98 OR12D2 SNORA21 RREB1 NDUFS2 NFYA CEACAM4 SPTBN5 WDR55 ZNF516 PUM1 SEMA4A ATF7IP IQCE SCRN1 MALT1
GJC1 CIZ1 EHMT2 SERPINB10 CD40LG PLPP1 NUP133 FBL SELP PIK3R5 SON HLA-DRB1 MYO10 DCTN5 CCT3 SMU1 LRFN3 AQP1 DESI1 TMPRSS11D RACK1 ZNF227 ALDH1A1 DUSP4 POLR1C
EXOSC7 PRPF3 PATZ1 DNPH1 HOXD11 CHD7 IL12RB2 DHX16 MTREX PZP UFC1 TRIM13 SEC16A UXT PSMC3 BAG6 SYNE3 SLC16A1 ARFIP2 DDX56 ANKFY1 IL23A RPS8 TERF2 DCP1A
RPL3 ATG7 ARNT CDK12 SEC14L1 GPI RAB3GAP2 CD8B SAP30L-AS1 IFNA10 DDB1 SKAP1 CES1 ZBTB5 INPPL1 AP1G1 SRRM1 VAV1 RBM23 NIPSNAP1 ZNF106 RGL2 IRGQ MXD1 IPO7
NOTCH2 PRCC CHRDL1 BTG2 TRAPPC14 XPO7 CDT1 ME3 DDR1 XRCC5 ALDH18A1 TRIM21 RGCC ANKHD1 HLCS AHNAK2 KCND1 ZNF134 ZNF204P RABGGTA SETD5 ARL4C SLC29A2 GANAB RAD54L2
ACACA CDK2 RC3H2 PLA2G2D NUP205 RUFY1 TRAK2 SNTB1 AP3B1 ARAF PROSER1 AMFR CWC25 PAFAH1B2 CBX5 METTL13 ARHGEF15 TARS1 TAF12 NT5DC3 MARS1 SRPX DCAF10
